Organism: Homo sapiens
Source: Enrichr library LINCS L1000 Chem Pert
Set type: genes differentially expressed after treatment with a drug or compound
Resource: https://clue.io/

Up-regulated or higher (32):
- TIMM9 (translocase of inner mitochondrial membrane 9)
- BRD3OS (BRD3 opposite strand)
- CXCR5 (C-X-C motif chemokine receptor 5)
- KCNJ12 (potassium inwardly rectifying channel subfamily J member 12)
- CPSF7 (cleavage and polyadenylation specific factor 7)
- HAVCR1 (hepatitis A virus cellular receptor 1)
- TBC1D1 (TBC1 domain family member 1)
- DTNA (dystrobrevin alpha)
- ASPN (asporin)
- AASS (aminoadipate-semialdehyde synthase)
- FSD1 (fibronectin type III and SPRY domain containing 1)
- ITIH3 (inter-alpha-trypsin inhibitor heavy chain 3)
- TIMM8A (translocase of inner mitochondrial membrane 8A)
- KAT7 (lysine acetyltransferase 7)
- PLEC (plectin)
- AZGP1 (alpha-2-glycoprotein 1, zinc-binding)
- OR10J1 (olfactory receptor family 10 subfamily J member 1)
- ARID4B (AT-rich interaction domain 4B)
- LIMCH1 (LIM and calponin homology domains 1)
- BIRC5 (baculoviral IAP repeat containing 5)
- ZNF365 (zinc finger protein 365)
- MAU2 (MAU2 sister chromatid cohesion factor)
- CNPY3 (canopy FGF signaling regulator 3)
- PRY (PTPN13 like Y-linked)
- KHDRBS3 (KH RNA binding domain containing, signal transduction associated 3)
- MARS1 (methionyl-tRNA synthetase 1)
- NQO2 (N-ribosyldihydronicotinamide:quinone dehydrogenase 2)
- TAPBPL (TAP binding protein like)
- HOMER2 (homer scaffold protein 2)
- FKBP1A (FKBP prolyl isomerase 1A)
- DBI (diazepam binding inhibitor, acyl-CoA binding protein)
- INO80B (INO80 complex subunit B)

Down-regulated or lower (37):
ACSBG1, ADCY2, AGPAT1, AK2, AMZ2, ANKRD12, AP1S1, AP1S2, ARHGAP25, ARL4C, ARMCX6, ASMT, BATF, BNC2, CASKIN2, CD7, CD81, CDKN2D, CEBPD, CLN3, CPNE6, DBH, DRD1, DSCR4, DSG2,
DTNB, EP300, FAM163A, FBXO38, FNDC3A, GNAI2, GOLGB1, PIN1, PYGL, REX1BD, TFDP1, USP22

Gene set: CPC015 A375 6H-pioglitazone hydrochloride-10.0
